Organism: Homo sapiens
Source: Enrichr library LINCS L1000 Chem Pert
Set type: genes differentially expressed after treatment with a drug or compound
Resource: https://clue.io/

Up-regulated or higher (56):
NR0B1 IQSEC3 IPO9 CDK1 IPPK PPP2R5D MEAK7 CHAC1 JMJD7 MDN1 PRPF40A IL16 ITGA10 SOS2 MACF1 CTSE AKAP13 PDK3 TLE6 CCND1 CUL4B BLOC1S1 PMP22 WASHC3 PARD3
MSX1 CD8B GOSR1 EIF1AX TESK1 ALG12 NRG1 VAMP2 RB1 RARB ABCA4 EPAS1 CNMD NR0B2 NPRL3 PRR5 AGRN PPP1R14B TM4SF1 COL4A1 NPBWR2 EFCAB11 DBP CPD IGF1R
LHCGR PDE4A MPZL1 ARID4B TM9SF1 UBR7

Down-regulated or lower (29):
- DCAF6 (DDB1 and CUL4 associated factor 6)
- DPT (dermatopontin)
- CSNK2A1 (casein kinase 2 alpha 1)
- CDT1 (chromatin licensing and DNA replication factor 1)
- GUCY1B1 (guanylate cyclase 1 soluble subunit beta 1)
- FGFR2 (fibroblast growth factor receptor 2)
- OR2W1 (olfactory receptor family 2 subfamily W member 1)
- CXCL13 (C-X-C motif chemokine ligand 13)
- PSIP1 (PC4 and SRSF1 interacting protein 1)
- HLF (HLF transcription factor, PAR bZIP family member)
- NALF2 (NALCN channel auxiliary factor 2)
- ZPBP (zona pellucida binding protein)
- AP1S1 (adaptor related protein complex 1 subunit sigma 1)
- ZYX (zyxin)
- SGF29 (SAGA complex associated factor 29)
- APMAP (adipocyte plasma membrane associated protein)
- TMEM230 (transmembrane protein 230)
- DCAF8 (DDB1 and CUL4 associated factor 8)
- AIMP1 (aminoacyl tRNA synthetase complex interacting multifunctional protein 1)
- HLA-DRA (major histocompatibility complex, class II, DR alpha)
- CDC14B (cell division cycle 14B)
- ADRA2A (adrenoceptor alpha 2A)
- GAR1 (GAR1 ribonucleoprotein)
- HLTF (helicase like transcription factor)
- ZSCAN12 (zinc finger and SCAN domain containing 12)
- CCHCR1 (coiled-coil alpha-helical rod protein 1)
- CASP1 (caspase 1)
- ENPP1 (ectonucleotide pyrophosphatase/phosphodiesterase 1)
- TBPL1 (TATA-box binding protein like 1)

Gene list: CPC006 HEPG2 6H-minoxidil-10.0
